Mannitol-1000 mg/kg in Saline-Rat-Kidney-3d
Rattus norvegicus, Enrichr library DrugMatrix

Set type: genes differentially expressed in rat or human cells and tissues after a compound
Resource: https://ntp.niehs.nih.gov/drugmatrix/

Up-regulated or higher (335):
Tmed2, LOC103690178, Ackr3, Ssr2, Comt, Rpl32, Psmb7, Grpel1, Tyrobp, Ranbp9, Psme1, Cmbl, Tuba1b, Glrx3, Snx5, Rpsa, Cfap20, Lypla1, Med21, Pef1, Psma5, Ldha, Cyp2c11, Zfp354a, Rnaset2,
Ndufv2, Washc3, Uba2, Hsd17b10, Cbs, Rps8, Cox5a, RGD1561181, Hspe1, Umod, Scoc, Use1, Zc3h15-ps3, Mgp, Rhoa, Mgst1, Cryz, Hacl1, Mcrip2, Hopx, Eif5, Dnpep, Ltap1, Ugp2, Rps7-ps20,
Glod5, Uqcrh, Gpx3, Tacr1, Tmem11, Chpt1, Eif2s2, Gda, Gchfr, Rbbp7, Anxa1, Memo1, Pfdn5, Cd63, Atp5f1a, Lama1, Slco1a1, Pmpca, Nlgn2, Calm2, Sar1b, Hdac6, Spp1, Sult1a1, Mmp11,
Gclc, Slco1a8, Zfp638, Retreg1, Pgam1, Itgb1, Dusp3, Nme2, Rab5if, Rack1, Popdc2, Jtb, Nedd4l, Lactb2, Cldn3, Fth1, Zdhhc16, Smad5, Lrpprc, Ephx2, Brox, C10h5orf15, Ndufb8, Ggh, Hadhb,
RT1-DMb, Actr10, Anp32a, Ccn2, Cltrn, Pitpnb, Gnpnat1, Mrps7, Nit2, Spsb1, Sparcl1, Exosc4, Klk1b3, Ndfip1, Atp6v0b, Fkbp5, Rbp1, Vma22, Babam2, Rps15, Resf1, Psmc2, Dph3, Timm23, Hdip1,
Atp5po, Eci3, Msrb1, Dnajc24, Nt5e, Rps10, Slc25a10, Tnfrsf12a, Uqcrc2, Dao, Herpud1, Id2, Stx7, Chchd3, Arl6ip5, Selenof, Tmem39b, Cct2, Cyp4f6, RGD1564906, Tsku, Gpbp1, Ndufa3, Retsat, Brk1,
Acads, Ndufs6, Tgoln2, Ppfia4, Timm10b, Actl6a, Llph-ps1, Rpl6, Pdcd2, Pbld1, Gnai3, Ran, Lmcd1, Rnf139, Rpl35a, Pex11a, Fmo3, Fbp1, G3bp2, Fahd2a, Mtarc2, Auh, Nedd8, Tprkb, Sertad1,
RGD1565157, Eif4a1, Chd1l, Ppp1cb, Mapt, Lyz2, Gstm1, Sparc, Plekhb2, Slc4a4, Yrdc, Atp6v1f, Araf, Fhl1, Atp5pb, LOC120101643, Emc3, Gmfg, C1h11orf58, C1qa, Dnajc15, Acadm, Rab17, LOC494529, Cpeb4,
Ywhae, Rida, Cpq, Cnn3, Mrpl9, Hmgb1, Ybx1, Clta, Hif1a, Tbce, Nat8f3, C5h1orf174, Nubp1, Septin2, As3mt, Tmem14c, Rpl13a, Egf, Atp5mc2, Paics, Rps5, Ptcd3, Pfdn1, Acaa2, Cox7b,
Psmc1, Cdc50a, Timm13, Dnaja2, Pdcd6ip, Selenop, Vmp1, Rps17, Trpm7, Sod1, Mpc1, Dcn, Klf9, Emb, Spag9, Cp, Tagln2, Tfam, Ntmt1, Mmp14, Etnk1, Pnpla2, Clk4, Aadat, Ctss,
Ahcy, Fcgrt, Rpl10, Commd6, Rps3a, Mif, C18h18orf32, Gbe1, Ncbp1, Mrpl53, Pop5, Acadl, Cxcl11, Dennd4c, Stmn1, Rnls, Sdcbp, Tmed9, Mrpl27, Arfgap3, Nifk, Cxcl16, Dcxr, Sephs2, Cdo1,
Son, Psma6, Echs1, Tmem256, Ldhal1, Tmbim6, Hmga2, Cycs, Cldnd1, Ankrd13c, Mrps23, Gamt, Txndc12, Ifngr1, Mgat4b, Trappc6a, C1qb, Crem, Dstn, Defb1, Timm10, Churc1, Hspbap1, Atp5mf, Fyttd1,
Gucy1b2, Eif2s1, Sorbs1, Adora3, Atp1b1, Ndrg1, Tmem252, Hao2, Ciao2a, Tsc22d1, Snx6, Tagln, Acy1, Rhoc, Selenow, Trak1, Csrp1, C1qc, Rbis, Tmem223, Ibsp, Pacc1, Slc25a4, Gsta2, Tsc22d3,
Selenoh, Aspa, Tmem50a, Uso1, Ndufs2, Sdhd, Cstb, Cfl1, Plpbp, Hadh

Down-regulated or lower (265):
Anapc5 Tprg1l Hand1 Pklr Glul Mrps12 Ndufs7 Cyp2e1 Hcfc1r1 Rraga Pole4 Mrpl10 Ndufb11 Adss2 Grhpr Prodh2 Akr1b1 Dusp7 Fahd1 Timm17a Cln6 C13h1orf115 Psma1 Folr1 Pkig
Mrps16 Aifm1 Ndufa5 Myadm Hspa5 Ddc Banf1 Septin9 S100a4 Acaa1b Anp32e Erp29 Pxmp4 Prkar2a Kcna2 Acsm2 Tor1aip1 Slc17a5 Bkgd Haao Ppp2ca Adamts1 Plcg1 Rpl39 Pi4ka
Gsta3 Clic2 Xylb Slc29a3 Rpl21 Sostdc1 Ubqln4 Rps19 Lrp2 Tmem50b Degs1 Ndufb10 Id3 Gstp1 Cyb5a Cisd1 Agxt2 Tubb5 Mecom Hnrnpm Cxxc5 Fuom Snw1 Wbp2 Immt
Jagn1 Cyp4a8 Rab29 Eif4g2 Ccni Abhd14b Gars1 Rpl12 Ddx1 Ppp1r1a Ubl4a Pabir1 Pck1 Bsg Cryab Csde1 Lrpap1 G6pc1 Rap1gap Dennd5a Micos10 Pyroxd2 Acta2 Eef2 Fbxw11
Lhpp Dhrs1 Bckdhb Lamp1 Sumo3 Fbln5 Rpl10a Mrpl42 Babam1 Nedd4 Ndufb7 Slc37a4 Mdh1 Btbd2 Dst Slc7a12 Ddit4l Cox14 Tcp1 Taldo1 Dram2 Cox7a2l Ldhb Skap2 Hnrnpk
Gpr21 Stmp1 Trappc1 Osgin1 Gclm Ccdc47 Ndufb5 Hspa8 Mrfap1 Prss8 Rnf5 Aldh6a1 Rps6 Stat3 Nherf1 Sf3b2 Prph Pmvk Arid2 Rps20 Spp2 Copz1 Pttg1ip Slc22a2 Med25
Tmed7 Glmp Tcea3 Kctd6 Pts Akr1a1 Lad1 Tns1 Cdipt C1qbp Acss2 Atp6ap2 Zfp36l1 Eef1b2 Anpep Akr7a3 Fos Myh9 Cisd3 Nipsnap1 LOC682217 Pgap6 Aspg Pccb Slc25a30
Ddx27 Wfdc2 Pnrc1 Klc1 C13h1orf116 Fmo1 Tardbp Timm21 Katnbl1 Triobp Acadvl Fn3k Adi1 Rnasek Tmpo Mpnd Tff3 Rbpms2 Rnf10 Atf3 Rpl23 Hmgn3 Mogs Mrpl28 Crym
Egln1 Rnpep Manba Dpp4 Hk1 Kifbp Mrps5 Rrp7a Gstt3 Rtl8a Larp4b Tubb4b Isyna1 Slc22a1 Ak3 Plbd2 Epcam Ezh1 Clcnka Atp6v1c1 C20h6orf136 Palm2akap2 Hmgn1 Thada Hbs1l
Acad8 Acsl4 S100a1 Chmp5 Atp6v1a Psma4 Nit1 LOC685548 Perp Tpt1 Septin4 Arl8b Psmd2 Fundc1 Atp5f1d Slc6a18 Rps11 Kank1 Nid2 Ptpro Psmd11 Atp5mc3 Gadd45a Sdhb Gnb1
Smpd1 Cd74 Mbd3 Tmem176a Btg2 Add3 Clp1 Coa5 Asic3 Ctdsp1 Igfbp5 Cx3cl1 Bpnt1 Nme1 Fxyd2
